# LJP008 HA1E 24H-UNC0638-10

Organism: Homo sapiens
Source: Enrichr library LINCS L1000 Chem Pert
Set type: genes differentially expressed after treatment with a drug or compound
Resource: https://clue.io/

Up-regulated or higher (42):
- H2BC8 (H2B clustered histone 8)
- MBTPS1 (membrane bound transcription factor peptidase, site 1)
- FERMT1 (FERM domain containing kindlin 1)
- EPHX1 (epoxide hydrolase 1)
- VPS28 (VPS28 subunit of ESCRT-I)
- MX1 (MX dynamin like GTPase 1)
- DKK1 (dickkopf Wnt signaling pathway inhibitor 1)
- DHCR24 (24-dehydrocholesterol reductase)
- SFN (stratifin)
- MYB (MYB proto-oncogene, transcription factor)
- PLEC (plectin)
- MT1F (metallothionein 1F)
- H4C3 (H4 clustered histone 3)
- TMSB15A (thymosin beta 15A)
- CHST15 (carbohydrate sulfotransferase 15)
- HSD17B11 (hydroxysteroid 17-beta dehydrogenase 11)
- DHCR7 (7-dehydrocholesterol reductase)
- INSIG1 (insulin induced gene 1)
- IFIT1 (interferon induced protein with tetratricopeptide repeats 1)
- MCOLN1 (mucolipin TRP cation channel 1)
- JAG1 (jagged canonical Notch ligand 1)
- HMGCR (3-hydroxy-3-methylglutaryl-CoA reductase)
- TNFSF10 (TNF superfamily member 10)
- EBP (EBP cholestenol delta-isomerase)
- SQLE (squalene epoxidase)
- ACAT2 (acetyl-CoA acetyltransferase 2)
- SQSTM1 (sequestosome 1)
- LDLR (low density lipoprotein receptor)
- H1-2 (H1.2 linker histone, cluster member)
- HMOX1 (heme oxygenase 1)
- MSMO1 (methylsterol monooxygenase 1)
- ITM2A (integral membrane protein 2A)
- S100A14 (S100 calcium binding protein A14)
- CHPT1 (choline phosphotransferase 1)
- NSDHL (NAD(P) dependent 3-beta-hydroxysteroid dehydrogenase NSDHL)
- XIST (X inactive specific transcript)
- ELOVL6 (ELOVL fatty acid elongase 6)
- MSMB (microseminoprotein beta)
- CAV1 (caveolin 1)
- PTPRN2 (protein tyrosine phosphatase receptor type N2)
- ADIRF (adipogenesis regulatory factor)
- ABHD4 (abhydrolase domain containing 4, N-acyl phospholipase B)

Down-regulated or lower (21):
- CFLAR (CASP8 and FADD like apoptosis regulator)
- HOXB6 (homeobox B6)
- LOX (lysyl oxidase)
- WNT5A (Wnt family member 5A)
- NELL2 (neural EGFL like 2)
- RNH1 (ribonuclease/angiogenin inhibitor 1)
- IDO1 (indoleamine 2,3-dioxygenase 1)
- RGS4 (regulator of G protein signaling 4)
- RGS1 (regulator of G protein signaling 1)
- ACSL1 (acyl-CoA synthetase long chain family member 1)
- CD99 (CD99 molecule (Xg blood group))
- GPC3 (glypican 3)
- IL6 (interleukin 6)
- MXRA7 (matrix remodeling associated 7)
- IL7R (interleukin 7 receptor)
- BACE2 (beta-secretase 2)
- NPTX2 (neuronal pentraxin 2)
- SEMA3C (semaphorin 3C)
- PDLIM1 (PDZ and LIM domain 1)
- ENC1 (ectodermal-neural cortex 1)
- VDAC1 (voltage dependent anion channel 1)
